Set: CDK9 knockdown 96h A549
Species: Homo sapiens
Database: Enrichr library L1000 Kinase and GPCR Perturbations
Set type: genes differentially expressed after knockdown, knockout, mutation or overexpression of the named gene
Resource: https://clue.io/

Up-regulated or higher (300):
A4GALT, ADAP2, ADCY6, ADCY9, ADGRD2, ADPRH, ADRA2B, AFM, AGAP2, AGO4, AGPAT4, AKAP8L, ANO2, AP1G2, APBB3, APC2, APOL2, ARFRP1, ARHGEF38, ATP6V1C1, ATP9A, BAIAP3, BPNT1, BST2, C13ORF41,
CACNA1B, CACNA1I, CAMK2A, CAMTA1, CAPN2, CCR4, CD40, CELA2B, CELA3A, CEP112, CEP164, CFAP74, CHRNA4, CHRNE, CIDEA, CLBA1, CLDN14, COLQ, CRHR1, CRYBA2, CSDC2, CSF1, CSRP2, CST2, CTAGE9,
CXCL13, DDO, DENND6B, DHRS12, DHX16, DMWD, DNAH2, DNAJC4, DNASE2B, DOC2B, DOCK9, DOP1A, DRC11, DRD5, DRG2, DRP2, DUSP11, E4F1, ECE1, ECSIT, EDA, EPPIN, ERAP2, ERICH1, ERP44,
EXD3, EXOC6B, FAM182A, FARP1, FARP2, FBXW10B, FER1L4, FFAR3, FGF1, FGF4, FKBP6, FLJ20712, FOXN3-AS2, FOXO4, FPGT, GABRR2, GCKR, GH1, GH2, GHRHR, GJD2, GML, GPATCH4, GPR162, GRAMD1C,
GRAP, GSTA3, GUCY2F, H3C6, H6PD, HADHB, HDAC11, HECW1, HERC6, HLA-DOA, HOMER3, HOXC4, HPR, HSD11B1, HTATSF1, ICAM5, ID4, IFNA17, IGSF9B, IKZF4, IL1RAPL2, IL21, IL22, IL5RA, INSRR,
IQCC, ITIH3, KCNA10, KCNA6, KCNC1, KCNC2, KCNH1, KCNJ10, KLF6, KLHL9, KPLCE, KRT83, LAMA1, LGALS13, LMBR1L, LOC729164, LPAL2, LPL, LTB4R2, MAP3K19, MAPK11, MAPK4, MAPK8IP2, ME3, MEAK7,
MEF2D, MGAT4C, MIER2, MIR600HG, MTCH1, MYBPH, MYL10, NBEA, NCR1, NCR3, NDST4, NEU3, NEUROD4, NFATC4, NFE2L2, NFKB2, NOX3, NPDC1, NPIPB3, NPPA, NRDE2, NRIP2, NTN1, NTSR2, NUP214,
OLIG2, OPRK1, OR7C2, OTOF, PANX1, PAPPA2, PCCA, PCDHA10, PCDHA9, PCDHB8, PCNX1, PDCD1LG2, PDCD6, PDE1C, PDIA2, PDX1, PEX12, PFKFB1, PIK3R5, PIP4K2B, PIWIL2, PLCB2, PLEKHG3, PLIN2, PLXNB1,
PLXNB2, PNPLA2, POFUT2, POU2F2, PRAMEF12, PRKCG, PROP1, PRRC2B, PSD, PSG3, PSG7, PTAFR, PTGER4, PTPN21, PTPRD, PTPRG, PTPRJ, RAB26, RAI1, RARS1, RASA3, RBM17, RBP3, REG1CP, RMND5B,
ROCK2, RPL23AP7, RPL6, RRAS, RUSC2, S1PR2, SARDH, SERPINA3, SERPINI2, SH3TC2, SIL1, SLC10A1, SLC17A4, SLC19A4P, SLC22A1, SLC26A1, SLC26A10P, SLC38A7, SLC5A5, SLC7A4, SLCO1C1, SMG9, SMR3A, SNX13, SP100,
STAT5B, STK10, STXBP5L, SUGP1, SUN1, SYT12, TAOK2, TAS2R1, TECTA, TES, TIAM2, TLE6, TMEM39A, TNFRSF11B, TNXB, TOB2, TOMM70, TRAPPC6A, TRMT9B, TRPM1, TSFM, TSPY1, TTLL1, TULP4, TXNIP,
UBXN4, UEVLD, UGT2B15, UNC5C, VCX2, VWA7, WDFY3, WDR25, WHR1, ZBP1, ZFHX2, ZFP30, ZKSCAN1, ZKSCAN5, ZMYM4, ZNF112, ZNF205-AS1, ZNF302, ZNF322P1, ZNF343, ZNF44, ZNF550, ZNF646, ZNF671, ZSCAN9

Down-regulated or lower (300):
DUSP6, CFAP45, USP24, CRYAA, DPF3, HHIPL2, ME2, UBE2G1, PRRG2, PCM1, TYMS, CLDN11, TTLL4, APOM, H2AC8, KIF24, ABO, CDC42, POLR3K, LSM2, AIMP2, THOC5, NME1, ATP8B2, REPS1,
POLB, DDX28, QSER1, NPHP1, RMI1, WDR76, DEPDC1, DNAJC9, AMH, OTUD4, ERCC3, PCNP, KIF23, NUP107, ARK2N, MYLK3, CBL, MCTS1, PLA2G3, ABI2, UMOD, CPA4, ZMYM5, UBE2O, TUBA1B,
GP2, ZWINT, DBNDD1, NDUFV2, SLC25A11, FAM186A, TPI1, CLUH, MBNL1, ERCC6L, DDX50, KDSR, BLOC1S1, POU3F1, SDHB, PPM1G, EEF1B2, PSMB6, DLGAP5, SEPTIN9, COPS7B, ATP5F1C, GRIP2, POLE2, FAF1,
SUMO3, ST6GALNAC4, CDKN3, C1QBP, RRM2, CRABP2, MYNN, ZSCAN12, NUP43, TMPO, PRKRA, BTBD7, ATF1, CASP8, DCTN5, PRMT5, SHPK, CFL1, ANTXR1, SPDL1, MLH1, ASAP3, DHRS1, PIK3C3, POLR2C,
PLK4, HCFC1, UPB1, POLE, FOXN2, TSSK1B, SLC2A4RG, CMPK1, TMEM248, ZNF484, NAA80, ABCB8, SKP2, CNIH3, TULP1, EEF1A2, URGCP, EXOSC2, PRDM1, NCLN, TMEM126B, MPP1, CDC20, FRMD8, CARTPT,
XPOT, WDR4, STOML2, PFN1, PTPA, CSTF1, CIAO1, GPATCH2, OTUD3, TOP3B, MLEC, CRABP1, VWA8, OBSCN, NUDT1, CACNG1, ANKEF1, CNGB3, AP1S1, PSMG1, LMTK2, CAPN5, KRABD4, PRODH2, ZBTB20,
KLKB1, DUSP7, SQSTM1, POLR2A, RPS28, EEF1A1, TMEM62, SPEF1, DDX47, TLL2, SMC2, ABRAXAS2, APEX1, NARS1, CCNC, DPYSL2, RBPJ, MRPL4, AOC1, FTL, BCL2L10, EGR1, MRTO4, CENPM, COX6B1,
MELTF, LSM5, C1D, PABPN1, WARS2, ELF3, ADM, CENPO, UCHL5, NUP62CL, MED27, HCRT, EIF4G2, CLN6, KPNA2, IKZF5, IL26, PCOLCE2, TIMELESS, UQCR10, H2AZ1, SSTR1, ADGRF5, IDI1, GLUD2,
NDUFA7, RAB3GAP1, H2AX, KRT81, NCAPG2, MRPL44, TMEM106B, ANKRD40, MRM3, CHEK2, ZNF675, SRSF2, MGAT4B, HOXA2, FAM234B, UBE2D1, TOP3A, KAT6A, FOXM1, GOLGA7, CRK, YJU2, ZBTB24, TMSB10, KLF8,
TRAPPC3, KLHL22, CAD, AK2, THAP4, SHH, SACK1E, TMEM100, CENPI, DGKQ, FH, THAP1, SLC9A8, TNFSF12, ZNF32, TAPT1, PSD4, NRF1, NME8, MYBPC3, UMPS, COPS3, HMGB3P1, RNMT, MAP4,
AKIP1, CYP26A1, PHB2, SLC5A2, LFNG, RNASE6, POU6F1, CDH20, CR2, RRS1, XPNPEP3, ADNP2, CAPN10, DMAC2L, CFTR, PFAS, SPON2, RPL23A, RPL41, EDC4, B4GALT4, LOC100506935, AFF1, YY2, RAN,
RPP30, GALR2, CAND1, PUS1, RRP7A, ST3GAL2, WAPL, CC2D2B, MPL, RPL7, SNRPE, ARHGEF2, BICD2, XPO4, ARFGAP2, CASQ1, TOE1, CSTF2, SLC25A10, POP1, SLC37A4, VPS4B, NIPBL, NAALADL1, BCO1
